Organism: Homo sapiens
Source: Harmonizome dataset PerturbAtlas Signatures of Differentially Expressed Genes for Gene Perturbations
Set type: gene perturbation
Association: gene-gene perturbation associations by differential expression of gene A following perturbation of gene B
Measurement: gene expression by RNA-seq

Increased expression (100):
- PKIB (cAMP-dependent protein kinase inhibitor beta)
- DSC2 (desmocollin 2)
- KLHL4 (kelch like family member 4)
- DDX3Y (DEAD-box helicase 3 Y-linked)
- YTHDF3 (YTH N6-methyladenosine RNA binding protein F3)
- NUP205 (nucleoporin 205)
- SAMTOR (S-adenosylmethionine sensor upstream of mTORC1)
- SEC24B (SEC24 homolog B, COPII component)
- ANLN (anillin, actin binding protein)
- CAND1 (cullin associated and neddylation dissociated 1)
- RB1 (RB transcriptional corepressor 1)
- SCRN1 (secernin 1)
- NRAS (NRAS proto-oncogene, GTPase)
- IDE (insulin degrading enzyme)
- RELCH (RAB11 binding and LisH domain, coiled-coil and HEAT repeat containing)
- IGSF1 (immunoglobulin superfamily member 1)
- LYSMD3 (LysM domain containing 3)
- CLTC (clathrin heavy chain)
- FAR1 (fatty acyl-CoA reductase 1)
- KCNH8 (potassium voltage-gated channel subfamily H member 8)
- ITPRID2 (ITPR interacting domain containing 2)
- GABPA (GA binding protein transcription factor subunit alpha)
- YES1 (YES proto-oncogene 1, Src family tyrosine kinase)
- MMP7 (matrix metallopeptidase 7)
- VIRMA (vir like m6A methyltransferase associated)
- IPO11 (importin 11)
- BTBD3 (BTB domain containing 3)
- ITGAV (integrin subunit alpha V)
- SKIC3 (SKI3 subunit of superkiller complex)
- TLR4 (toll like receptor 4)
- DDHD2 (DDHD domain containing 2)
- NEMP1 (nuclear envelope integral membrane protein 1)
- FEM1B (fem-1 homolog B)
- ANKRD28 (ankyrin repeat domain 28)
- PKP2 (plakophilin 2)
- LHFPL2 (LHFPL tetraspan subfamily member 2)
- CAPN7 (calpain 7)
- SOCS5 (suppressor of cytokine signaling 5)
- ZZZ3 (zinc finger ZZ-type containing 3)
- MED23 (mediator complex subunit 23)
- DPY19L4 (dpy-19 like 4)
- RNMT (RNA guanine-7 methyltransferase)
- NUP160 (nucleoporin 160)
- VPS8 (VPS8 subunit of CORVET complex)
- PGM2L1 (phosphoglucomutase 2 like 1)
- PRRG1 (proline rich and Gla domain 1)
- DCX (doublecortin)
- C1orf116 (chromosome 1 open reading frame 116)
- WDFY1 (WD repeat and FYVE domain containing 1)
- ARHGAP19 (Rho GTPase activating protein 19)
- MFAP3 (microfibril associated protein 3)
- STK38L (serine/threonine kinase 38 like)
- THBD (thrombomodulin)
- MON2 (MON2 regulator of endosome-to-Golgi trafficking)
- PRKAA1 (protein kinase AMP-activated catalytic subunit alpha 1)
- USP28 (ubiquitin specific peptidase 28)
- GNA13 (G protein subunit alpha 13)
- ECPAS (Ecm29 proteasome adaptor and scaffold)
- STMN2 (stathmin 2)
- FEM1C (fem-1 homolog C)
- ZNF25 (zinc finger protein 25)
- SEMA3C (semaphorin 3C)
- HACE1 (HECT domain and ankyrin repeat containing E3 ubiquitin protein ligase 1)
- ZBTB33 (zinc finger and BTB domain containing 33)
- PHTF2 (putative homeodomain transcription factor 2)
- CNOT1 (CCR4-NOT transcription complex subunit 1)
- CYP2C9 (cytochrome P450 family 2 subfamily C member 9)
- MPZL3 (myelin protein zero like 3)
- JAK2 (Janus kinase 2)
- BACH1 (BTB domain and CNC homolog 1)
- STAG1 (STAG1 cohesin complex component)
- DENND4C (DENN domain containing 4C)
- FRMD6 (FERM domain containing 6)
- FAM91A1 (family with sequence similarity 91 member A1)
- OCRL (OCRL inositol polyphosphate-5-phosphatase)
- ANAPC1 (anaphase promoting complex subunit 1)
- KIF11 (kinesin family member 11)
- GPCPD1 (glycerophosphocholine phosphodiesterase 1)
- CGGBP1 (CGG triplet repeat binding protein 1)
- CMTM4 (CKLF like MARVEL transmembrane domain containing 4)
- MBTPS2 (membrane bound transcription factor peptidase, site 2)
- SPIN1 (spindlin 1)
- AGTPBP1 (ATP/GTP binding carboxypeptidase 1)
- SPINK1 (serine peptidase inhibitor Kazal type 1)
- CDK6 (cyclin dependent kinase 6)
- OSBPL11 (oxysterol binding protein like 11)
- SCAND3 (SCAN domain containing 3)
- CCL14 (C-C motif chemokine ligand 14)
- BCAT1 (branched chain amino acid transaminase 1)
- CNST (consortin, connexin sorting protein)
- JAK1 (Janus kinase 1)
- SLC38A2 (solute carrier family 38 member 2)
- ZNF614 (zinc finger protein 614)
- CCNJ (cyclin J)
- TMEM67 (transmembrane protein 67)
- ATE1 (arginyltransferase 1)
- CLASP2 (cytoplasmic linker associated protein 2)
- KLHL9 (kelch like family member 9)
- CCNT2 (cyclin T2)
- PM20D2 (peptidase M20 domain containing 2)

Decreased expression (100):
JUND, HOGA1, BST2, H1-2, CAMK2N1, ALDOA, SOWAHC, SPARC, IGFBP2, MYH6, NDUFA3, CSNK2B, BLOC1S1, CD99, GNG10, H2AJ, DNAAF9, MTA2, H2BC8, TMSB10, TPM2, H2BC21, TNRC6B, APOD, NDUFB1,
UQCC5, CMTM6, COX7A1, SHOX2, DYNLRB1, RRBP1, INSR, AGT, HNRNPH2, FTH1, H2BC9, TMEM91, SLC25A5, ANKRD11, LMOD1, SELENOH, PKD2L1, MGST2, H2AC15, PCTP, EDF1, GSR, SERF2, PSMC1, GFER,
CD63, IFITM1, HNRNPH3, POLR2L, ABHD6, PTMS, GALR2, CDK11B, ATP6V1G3, NDUFB11, GLT8D2, SORD, KIF13B, MT1H, MAB21L3, NDUFA13, S100A1, CFAP95, SLC22A1, ZMAT2, TMT1A, H2BC12, COX17, ALDH6A1, TMT1B,
SLC2A11, PPP1R14B, MPHOSPH8, TCEAL6, NR2F1, RPL41, SYT6, THY1, APOE, IFITM2, BRK1, BMP4, IFT38, NDUFA11, PLAC9, SAFB2, VTN, ZC3H13, PRRX2, SLC14A1, IFI6, CYP1A2, TAF15, EHHADH, PROCA1

Set: Perturb_5893_KD_CBX3_SRP271175
KD perturbation targeting CBX3 in fibroblasts BJ cell line (Study accession: SRP271175) (PerturbAtlas)
